Organism: Homo sapiens
Source: Enrichr library Sciplex Drug Perturbation Signatures 2025
Set type: genes differentially expressed after treatment with a drug or compound
Resource: https://jaspar.elixir.no/

Up-regulated or higher (499):
GMPS, RPL6, MEF2A, MYOF, DIP2C, ENO1, ATP5F1E, BASP1, CTSD, DTYMK, KRTAP11-1, NUDT3, HSP90B1, GPAA1, ATL3, CALM2, SCD, RPS16, RPLP0, NFE2L1, PIAS1, SPG21, JUP, PTTG1IP, SMC1A,
FANCC, CCDC47, NR2F6, EEF2, GOLGA8B, MAZ, PRR11, CCT3, STAG2, FAU, HSPBP1, COPB1, AGR2, LRIF1, ZFP36L1, LRP5, SLC30A7, MUSK, ALDH3B1, STIL, GSTP1, GART, PHB2, NSD2, PRKCSH,
TPM3, CNOT4, PRMT1, CD2AP, TMSB10, SOX9, DNMBP, ANXA2, OSBP, UBTF, PPM1B, HIPK2, MYO10, NDUFS1, SKP1, RPL37, UBB, SLC7A1, DCAF6, RRBP1, MAP4K4, ANLN, MAP1B, YWHAZ, MCM4,
TSPAN4, RPS24, CBX5, DAZAP1, CD151, HELLS, HSP90AB1, PPP2R2C, PACS2, RPLP1, TMEM123, IMMP2L, ZRANB3, ATP5F1D, ATF4, MSH6, LGR4, ATP1B3, C2CD3, TAF3, SEL1L, ALDH3A2, MRPL13, VPS72, AHCTF1,
TGOLN2, ALKBH5, RAB3B, RPS27A, MACROH2A1, M6PR, CMTM6, KIF18B, HSP90AA1, FTL, IKBIP, SLC31A1, CTDSPL2, CHCHD2, BTBD7, ATP2B1, CELF1, PPP1R12A, FARS2, FLNA, REV3L, RPL34, MACROH2A2, TIMM50, ARHGEF1,
LMAN2, PPIB, GNPTAB, TPI1, RPL31, CANX, TPR, ARL6IP1, TUFM, ATAD5, DDX6, PRRC2C, ARPC1B, RPL37A, CALU, IGFBP4, SPTBN1, KMT2B, ADNP2, MTHFD1L, IQGAP1, CCNI, RFT1, NRIP1, HMGB1,
CALM1, TPRG1, P4HB, USP25, ERLEC1, MYADM, TTC3, UTRN, ANP32B, MAP4, SMC3, RPL7, PLEC, KRT18, RPS23, ACBD3, HMGA1, SLC38A10, SFT2D2, MAX, TNFRSF10A, FTH1, GPX2, EPRS1, ACTG1,
TMEM131, EIF4G1, TBC1D4, RPL15, EP400, DNAJC9, DST, RBM39, HUWE1, NT5C, APLP2, FOXJ3, MRPS18B, UCK2, ALMS1, NAE1, NEO1, TMEM223, DYNLRB1, PTGES3, LCOR, TESC, KRT8, KDELR1, BUD31,
HERC2, ECT2, RNF168, ASPH, NSD1, CENPE, MARCHF6, PARK7, COX8A, IMMT, FAM168A, SQSTM1, SLC7A11, CPLX2, SMURF1, PTPRA, POLR2D, BLTP3A, NDUFA12, KRT7, GK5, PARP1, PDE7B, RPL12, BBX,
SPATS2L, CST3, MMS22L, SYNE2, METAP2, DNAJC22, TJP1, EIF2B2, NQO1, CAPNS1, ITGA6, RECQL, IRF2BP2, RDH11, NIPSNAP2, ZNF106, WASF2, S100A6, FRYL, KAT6A, ASPM, CLASRP, CDC42BPA, CDC25A, ALDH3A1,
FIGN, ILF3, MATN2, HNRNPU, BMP6, SMC4, RNPS1, ANKRD12, UIMC1, YARS1, DGUOK, SRRM2, GPBP1, PDIA6, CEP112, ALDH1A1, S100A11, GTF3C2, RPL35A, DNAH14, AUP1, CCND1, TARS1, PSMD2, UTP20,
RNF213, AKAP9, NUP214, FADS2, MAP3K5, CXXC5, RPS6KC1, RHOA, TXN2, PCDH9, FRAS1, ZMYND8, NME1, SQLE, MCFD2, COPA, PPP1CA, FANCI, SCFD2, BRI3BP, HLCS, MARCKS, COL5A2, EZH2, RBBP6,
DENND5B, DSTN, LETMD1, TRIM9, RBMS1, TSC22D2, SENP1, TKT, RPS19, GCLM, TMX1, EP300, DIAPH1, HNRNPK, AKR1C2, SERF2, FOXK1, WNK1, UQCRC1, HNRNPUL1, BSG, VCP, GTF3C1, MISP, TNPO3,
BRD4, TIMM17B, TM4SF1, TSR1, CCDC18, CCT6A, SLC12A2, CSNK2A2, SKAP2, CALR, TUBB, CAMK1D, FZD6, GCNT3, MTDH, CENPP, TRAPPC12, ATRX, YBX1, LDLR, ATRAID, PRDX5, IKBKB, AGPS, ORC6,
CAPZB, RFWD3, ZFP36L2, PWWP2A, RTTN, PABPC1, EDF1, UCHL1, H4C3, RPL13A, MYH9, RAD18, BRCA1, PRSS23, RANBP2, MESD, SLC7A5, TFPI2, PCYT1A, NEMF, RPS5, RNASEH1, RACK1, MAP2K1, JAZF1,
SREBF1, CENPK, MLLT6, ZMYND11, RPL19, KRT81, PRPSAP2, AREG, TCF7L2, RBFOX3, KIF20B, SPTAN1, CLU, SLC35F5, ENAH, RPLP2, SYNGR2, POC5, CAVIN1, EIF4B, GNB1, VGLL4, TMEM50A, RPL30, AARS1,
EPDR1, KLF12, CTSA, RPS2, RPS3, TTC19, VRK2, POGLUT3, FBXO16, POLR1B, MKI67, TUBGCP5, MUC5AC, SLC1A5, RPS7, ATG10, SETD2, MORC4, SNRPD3, RPS17, DNAJC5, LBR, RPS11, SETX, ACTN4,
AFG2A, NR3C1, AKR1A1, SLC3A2, RAD21, RPL18, NONO, LOC112694756, MED13L, G3BP1, CLPX, PRCC, VPS13B, TOP2A, RPL23, ARID2, PSMA7, PSMD1, HACD3, NDUFB9, AGO3, UBE2M, PFN1, PDIA3, PAFAH1B2,
MAVS, CTPS1, TRIO, UBL4A, RPS18, CCDC9, HSPA5, PDE4B, KIF15, ABCA3, TMBIM6, CHCHD10, TLN1, MBD5, TALDO1, NCAPD2, KPNB1, GAPDH, ANKH, TAOK1, DCTN2, SFTPA2, ANKRD11, ARHGAP17, LAMB1,
RAD51B, SLC2A3, TRIM28, SNRPB, RPL38, BUB1, CASK, DAND5, ZNF146, YWHAB, COG5, EIF3I, RPL26, ITPK1, ABL2, CTNND1, RPN2, PAFAH1B3, AKR1B10, PBK, RSL1D1, RPL4, CENPF, ZDHHC5

Down-regulated or lower (500):
SPATA6L, AAK1, RICTOR, RAP1B, RHPN2, KYAT1, EEIG1, C5, ELF3, CREBBP, TGFBR2, NFAT5, LGALS3BP, AFDN, TMEM65, PCSK6, GLIS3, FOSL1, PLA2G4A, AGFG1, DLGAP3, SSH2, ZNF638, TCF25, FAM13B,
FMNL2, STYXL1, TNRC18, SAMD12, RPS6KA3, HIF1A, BMPR1A, ITGB5, AP2B1, XPO1, GIPC1, RBM3, SNRNP200, TTC28, FOXK2, ANKRD44, RPS8, DNAJA1, ZNF780B, NTN4, MLLT3, WWC1, PCSK5, UGDH, DAPK1,
PLCH1, CHFR, AOPEP, RNASE3, ANXA7, RRAS2, PSMF1, GATAD2B, CLASP2, LPP, SLC22A3, DHX34, SNX6, CP, SMYD3, ARMH3, NUP88, ACTR3, MRPS35, CAMK2D, MYO1E, SOAT1, AVEN, ANKRD27, SYT1,
GIT2, TPD52L1, STX8, WDR43, ALCAM, DIAPH2, MORF4L1, KMT2E, PITPNC1, PPHLN1, BAZ2B, SRPK2, KMT2A, PAPOLA, IQGAP2, PPP3CA, FILIP1, UBE3C, CEP85L, ZFX, TPM4, DUSP16, TUT7, DENND4C, TMCC1,
CFH, PPP6R3, EFNA5, PTPN12, PDE7A, TOGARAM1, GBE1, STAT3, WWC3, IQSEC2, PAQR5, NEDD4L, NCOR2, KMT2C, PLAUR, KDM2A, ACBD5, NOSTRIN, RFX7, HECTD4, USP8, SIN3A, POTEF, TPGS1, SUCLG2,
MARK3, PLS3, DTNB, NHSL1, TNRC6B, SHC1, FAM13A, UBE2E1, SEL1L3, CNKSR3, IGBP1, CDR2L, NCOA3, MAST2, PROC, ZNF346, ATE1, RAB11FIP1, ADGRA3, LMNA, MLPH, GAPVD1, IL18, ZFAND6, TOP2B,
SEPTIN6, ITGB1, AGAP1, PTPRM, XRN2, TFDP2, SNX1, TGFBR3, GALNT10, OSMR, TAF1, USP34, SLC25A37, CYP24A1, TGFBI, NECTIN2, HEATR5A, GOLM1, PPP2R5E, OPHN1, ZBTB20, FOXP1, VTI1A, BCAS1, SVIL,
EMC10, TTC39C, TRAPPC9, STK24, SKIL, DCLK2, DNAAF9, COMMD1, STK39, CLNS1A, RAB7A, ABCC3, CBFB, DOCK10, CNTN1, PHLPP1, SEMA4B, THRB, CNTNAP3B, DOCK5, CUX1, RNF38, RAB5A, TMEM41B, CHD1L,
NCOR1, VASP, FAM222B, CCDC138, ANKRD52, FGB, EHBP1, GABRB3, TNS3, CEMIP, ETFA, PKM, SMARCC1, ATP1B1, ERMP1, TANC2, SCRN1, TAOK3, TC2N, HOOK3, NRCAM, PRKAA2, VMP1, MEGF8, SERPINA2,
PAWR, PDK4, PDE8A, ELMO1, CSTPP1, SERPINB1, SERPINE1, YWHAQ, AMBRA1, SLC35B4, TFPI, R3HDM1, FAM107B, NRG1, MTUS1, SOS1, CHORDC1, MAP4K3, TNPO1, ATG14, PTPRF, ENSA, SND1, RABEP1, WDFY2,
DOCK4, GOLPH3L, UPF3B, SOCS6, PICALM, TMTC2, MTCH2, MRPS27, FHIT, SPRED2, GMDS, MDM2, RNF19A, ACLY, MICU2, DHRS3, DENND1A, TM4SF20, FN1, MIA2, NINL, VPS13C, GCNT2, SUPT6H, CNNM2,
ABCC4, RCOR1, CKAP5, ATP6V0A1, GATAD2A, HERC4, PDE4D, ABHD12, LRMDA, ITGA3, ZNF33A, ARHGEF28, DOCK8, TCF12, VEZT, PDZD8, STAU2, SETBP1, POM121, PPFIA1, FGA, ACSL3, EXOC6B, ABCC2, THSD7A,
TGFBR1, FCGBP, CLIP2, ACTR2, FNBP4, DHX32, ZFR, LASP1, ANXA4, ATM, AKR1C3, BCL2L1, GTF2I, HNRNPF, USP9X, ABTB3, INPP4B, ELF2, GULP1, SLC45A4, USP36, WWOX, SPAG1, FRMD5, FRS2,
PDIA5, IRS1, PFDN1, NEDD4, PSD3, CEP350, NBEA, SLC23A1, FNDC3B, KIAA1549, EPAS1, PACS1, SMIM44, ZNRF3, FUT8, USP53, OSGIN2, MGST1, ZFC3H1, GPCPD1, GPATCH8, PARD3B, FBXL17, BABAM2, PAPPA,
PTPRS, TACC2, ITFG1, MAGI2, RPS6KB1, ASAP1, CCDC57, EYA3, PPARG, PLD5, PPP6R2, DENND4A, VPS54, GRAMD1A, NQO2, KSR1, FBXL20, CHST11, MGLL, SMURF2, CPNE4, NT5C2, ZNF704, NF1, RBPMS,
SPIDR, AFF4, PDE10A, PLD3, BAIAP2L1, CPEB4, NT5C3A, CMIP, TMEM120B, SERINC5, HMGCS1, CA12, RASAL2, LPGAT1, CACNA1D, SNX5, HDAC8, TFCP2, EXT1, NR6A1, MCU, CRIM1, ERC2, KANSL1, DYM,
NFKB1, DYNC1H1, CALD1, AVL9, DUSP4, ABHD3, MAGI3, TGIF1, EIF4G3, IQCK, EPC1, CLIP4, PUM1, KYNU, CUL3, MACROD2, LRRC23, ARHGAP42, CSGALNACT1, MRTFB, MBTD1, PTPRK, TMEM135, NOL10, PTGR1,
CTNNA1, APP, HKDC1, TTC17, ABTB2, PIP5K1A, ZSWIM6, GLS2, PITPNA, JMJD1C, NRP1, IFT81, NFX1, ULK2, DCBLD2, THSD4, THUMPD2, CCNY, N4BP2L2, VDAC2, PRKCA, RARRES1, ARHGAP5, PATJ, RBM6,
PDE3A, FA2H, BRAF, CELSR1, SMAD3, ETNK1, DLGAP4, NFATC2IP, ELL2, MACF1, PDS5A, EXOC4, TNFRSF10B, SPPL3, NOP58, MAPKAP1, AKR1C1, PRAG1, SPPL2A, KDM6A, ABI1, AHCYL2, ARHGAP26, EVA1C, SLC25A13,
JPT1, AKR1B1, GPRIN3, GPATCH2, ARL8B, KTN1, USP3, ZMYM2, MKLN1, NFIA, TRAK1, MYO1B, CDC42BPB, LIMCH1, SHANK2, RSPO3, NUMB, RAB3GAP2, PTK2, PER2, CEMIP2, FGD6, DIP2B, ATXN1, ARFGEF2

Set: A549 CEP-33779 10UM 24H
